Organism: Homo sapiens
Source: Enrichr library LINCS L1000 Chem Pert
Set type: genes differentially expressed after treatment with a drug or compound
Resource: https://clue.io/

Up-regulated or higher (37):
- ADIRF (adipogenesis regulatory factor)
- ALOX5 (arachidonate 5-lipoxygenase)
- ARPP19 (cAMP regulated phosphoprotein 19)
- CCND2 (cyclin D2)
- CFB (complement factor B)
- CHRDL1 (chordin like 1)
- CKB (creatine kinase B)
- CLU (clusterin)
- COCH (cochlin)
- CYBA (cytochrome b-245 alpha chain)
- DES (desmin)
- EBP (EBP cholestenol delta-isomerase)
- FABP4 (fatty acid binding protein 4)
- GAB2 (GRB2 associated binding protein 2)
- GATA3 (GATA binding protein 3)
- GPX3 (glutathione peroxidase 3)
- HLA-DQA1 (major histocompatibility complex, class II, DQ alpha 1)
- IGLL1 (immunoglobulin lambda like polypeptide 1)
- MAPKAPK5 (MAPK activated protein kinase 5)
- MBNL1 (muscleblind like splicing regulator 1)
- NEBL (nebulette)
- NFIB (nuclear factor I B)
- PENK (proenkephalin)
- PLA2G2A (phospholipase A2 group IIA)
- PRKCB (protein kinase C beta)
- RBP4 (retinol binding protein 4)
- RPL38 (ribosomal protein L38)
- RPS11 (ribosomal protein S11)
- STK26 (serine/threonine kinase 26)
- SULF1 (sulfatase 1)
- TFF1 (trefoil factor 1)
- THBS4 (thrombospondin 4)
- TNFAIP2 (TNF alpha induced protein 2)
- TPBG (trophoblast glycoprotein)
- TPD52L1 (TPD52 like 1)
- TSPAN13 (tetraspanin 13)
- WASF1 (WASP family member 1)

Down-regulated or lower (32):
HOXB6, MARCKS, COL1A1, TM9SF3, SCGB1D2, SNAI2, SCGB2A1, SPAG16, DST, COL3A1, C4BPA, HOXC10, SFTPA2, CSTA, KRT6A, SLC16A1, UBE3C, MME, PIP, DIO2, CD24, KRT5, RPS4Y1, SHC1, TCTN1,
DIPK1A, PERP, HOXC6, SOX9, COL1A2, TUBB2A, FBXL12

Gene set: LJP008 PC3 24H-veliparib-10
